# amitriptyline-1823

Organism: Homo sapiens
Source: Harmonizome dataset CMAP Signatures of Differentially Expressed Genes for Small Molecules
Set type: small molecule perturbation
Association: gene-small molecule associations by differential expression of gene following small molecule perturbation
Measurement: gene expression by microarray

Increased expression (99):
- AHI1 (Abelson helper integration site 1)
- AMOTL2 (angiomotin like 2)
- ANGPTL4 (angiopoietin like 4)
- ANKRD12 (ankyrin repeat domain 12)
- ARK2N (arkadia (RNF111) N-terminal like PKA signaling regulator 2N)
- ASPSCR1 (ASPSCR1 tether for SLC2A4, UBX domain containing)
- BAX (BCL2 associated X, apoptosis regulator)
- BCL6 (BCL6 transcription repressor)
- BIRC3 (baculoviral IAP repeat containing 3)
- CAND2 (cullin associated and neddylation dissociated 2 (putative))
- CCL20 (C-C motif chemokine ligand 20)
- CEP68 (centrosomal protein 68)
- CHIC2 (cysteine rich hydrophobic domain 2)
- CILK1 (ciliogenesis associated kinase 1)
- CITED2 (Cbp/p300 interacting transactivator with ED-rich tail 2)
- COBLL1 (cordon-bleu WH2 repeat protein like 1)
- CTH (cystathionine gamma-lyase)
- CXCL2 (C-X-C motif chemokine ligand 2)
- CXCL3 (C-X-C motif chemokine ligand 3)
- CXCL5 (C-X-C motif chemokine ligand 5)
- CXCL8 (C-X-C motif chemokine ligand 8)
- DDIT3 (DNA damage inducible transcript 3)
- DDIT4 (DNA damage inducible transcript 4)
- DNAJB9 (DnaJ heat shock protein family (Hsp40) member B9)
- DNAJC3 (DnaJ heat shock protein family (Hsp40) member C3)
- DNAJC6 (DnaJ heat shock protein family (Hsp40) member C6)
- DTX2 (deltex E3 ubiquitin ligase 2)
- DUSP5 (dual specificity phosphatase 5)
- EGR1 (early growth response 1)
- EPHB2 (EPH receptor B2)
- FAM174B (family with sequence similarity 174 member B)
- FCF1 (FCF1 rRNA-processing protein)
- GBP1 (guanylate binding protein 1)
- GOSR2 (golgi SNAP receptor complex member 2)
- GULP1 (GULP PTB domain containing engulfment adaptor 1)
- H3C8 (H3 clustered histone 8)
- HEG1 (heart development protein with EGF like domains 1)
- HERPUD1 (homocysteine inducible ER protein with ubiquitin like domain 1)
- HSP90B1 (heat shock protein 90 beta family member 1)
- IFI16 (interferon gamma inducible protein 16)
- IKZF5 (IKAROS family zinc finger 5)
- IL6 (interleukin 6)
- IRS2 (insulin receptor substrate 2)
- ITGA2 (integrin subunit alpha 2)
- KDM5A (lysine demethylase 5A)
- KLK10 (kallikrein related peptidase 10)
- KMO (kynurenine 3-monooxygenase)
- MAGEH1 (MAGE family member H1)
- MAPK7 (mitogen-activated protein kinase 7)
- ME1 (malic enzyme 1)
- MED28 (mediator complex subunit 28)
- MEX3D (mex-3 RNA binding family member D)
- MT1F (metallothionein 1F)
- NCOA3 (nuclear receptor coactivator 3)
- NDE1 (nudE neurodevelopment protein 1)
- NIBAN1 (niban apoptosis regulator 1)
- NID2 (nidogen 2)
- PCDH1 (protocadherin 1)
- PDIA4 (protein disulfide isomerase family A member 4)
- PIDD1 (p53-induced death domain protein 1)
- PKP2 (plakophilin 2)
- PMAIP1 (phorbol-12-myristate-13-acetate-induced protein 1)
- PPP3CA (protein phosphatase 3 catalytic subunit alpha)
- PRKCH (protein kinase C eta)
- PTGS2 (prostaglandin-endoperoxide synthase 2)
- PTPN21 (protein tyrosine phosphatase non-receptor type 21)
- PTPRR (protein tyrosine phosphatase receptor type R)
- PTX3 (pentraxin 3)
- RAB11FIP1 (RAB11 family interacting protein 1)
- RAP1GAP2 (RAP1 GTPase activating protein 2)
- RARS1 (arginyl-tRNA synthetase 1)
- RBL2 (RB transcriptional corepressor like 2)
- REV3L (REV3 like, DNA directed polymerase zeta catalytic subunit)
- RGS10 (regulator of G protein signaling 10)
- S100A3 (S100 calcium binding protein A3)
- S1PR1 (sphingosine-1-phosphate receptor 1)
- SDF2L1 (stromal cell derived factor 2 like 1)
- SERPINB2 (serpin family B member 2)
- SH3TC2 (SH3 domain and tetratricopeptide repeats 2)
- SLC7A11 (solute carrier family 7 member 11)
- SOD2 (superoxide dismutase 2)
- SQLE (squalene epoxidase)
- STC2 (stanniocalcin 2)
- STK10 (serine/threonine kinase 10)
- STXBP3 (syntaxin binding protein 3)
- TFPI (tissue factor pathway inhibitor)
- TM4SF1 (transmembrane 4 L six family member 1)
- TMEFF1 (transmembrane protein with EGF like and two follistatin like domains 1)
- TMEM156 (transmembrane protein 156)
- TMEM184C (transmembrane protein 184C)
- TMEM50B (transmembrane protein 50B)
- TNFAIP3 (TNF alpha induced protein 3)
- TRIB3 (tribbles pseudokinase 3)
- UBE2B (ubiquitin conjugating enzyme E2 B)
- VAMP4 (vesicle associated membrane protein 4)
- WBP4 (WW domain binding protein 4)
- WDR62 (WD repeat domain 62)
- WIPI1 (WD repeat domain, phosphoinositide interacting 1)
- ZNF804A (zinc finger protein 804A)

Decreased expression (99):
ODF2, TRNAU1AP, SMPDL3B, RPGR, ACADS, GRPR, HDAC7, APOLD1, SMA4, VPS33A, EFNA3, GALT, XRCC2, STEEP1, TRMT2A, CPEB1, NUBP1, ZMAT5, RRP1, MYL5, FBXW12, GBF1, CASZ1, TOP6BL, ATP8B2,
MTMR12, RNF2, PLD3, KRT8P12, ARMC6, LOC100272216, EFNB1, TGFB3, MEIS1, ZNF747, RNF25, ZC3H3, H3C2, PELP1, FKBPL, ZNF350, MTERF1, LAMC3, SLC2A8, INF2, SLC67A1, CST4, RAB3IL1, HOXC4, MFSD11,
ZNF839, ABHD8, DCLRE1B, UAP1L1, EN2, CNTNAP1, TLN1, SIX1, TRAPPC14, USP18, C6orf47, YEATS4, ZSCAN16, POLH, TMEM40, THOC6, UNC119, SEC14L2, TBX19, ZNF574, ZNF385D, EXO1, ARHGEF16, TRIM66, FAM53B,
STAC, ZKSCAN3, PTCD2, MAP3K20, SDC3, SPATA2L, SOX12, NT5C, TOM1, NPM3, SNRNP35, ABTB2, SLC35C1, DET1, CENPT, TSC22D4, CFD, CALCOCO1, DHRS9, ANKEF1, DCLRE1A, STAG3L1, GIT1, OLFML2A
